# Hydroxyurea-400 mg/kg in Saline-Rat-Bone marrow-5d

Organism: Rattus norvegicus
Source: Enrichr library DrugMatrix
Set type: genes differentially expressed in rat or human cells and tissues after a compound
Resource: https://ntp.niehs.nih.gov/drugmatrix/

Up-regulated or higher (307):
Acaa2, Acp2, Acp5, Acta2, Adamts9, Aif1, Akap4, Akr1a1, Anapc5, Ankrd13c, Anxa5, Apobec1, Apoe, Arap1, Arf4, Arl2bp, Arl8b, Atp5f1a, Atp5mc3, Atp6ap2, Atp6v1a, Baz1b, Bcap31, Bgn, Bmp1,
Bri3, Bsg, Btf3, C1qa, C1qb, C1qbp, C1qc, C2, Cavin3, Ccdc80, Ccl2, Ccl5, Ccl6, Cd14, Cd63, Cd74, Cdc42, Cdk19, Cdkn1c, Cdo1, Cdv3l1, Cfl1, Cisd1, Clec4a3, Clic2,
Cma1, Col10a1, Col1a1, Col4a1, Col5a1, Col6a1, Col6a3, Copa, Cops4, Cotl1, Cp, Cpa3, Cr1l, Crtap, Crym, Cstb, Ctla2a, Ctsf, Ctsh, Ctss, Cuta, Cxcl12, Dcn, Ddx21, Degs1,
Dlc1, Dnase1l3, Dnpep, Dpp7, Dus1l, Dynll1, Eef1b2, Eef1g, Ehd2, Ehd4, Eif4a1, Emc10, Esd, Fabp4, Fbln5, Fcer1a, Fcgr3a, Fcgrt, Fcmr, Fcna, Fgfr2, Fgl2, Fkbp1a, Flna, Fmo1,
Fst, Fth1, Fxyd2, G0s2, Gars1, Gask1b, Gja1, Glb1, Glmp, Glul, Gmfg, Gnb1, Gpc1, Gpihbp1, Gpnmb, Gpx3, Gpx8, Grn, Gspt1, Gstp1, Gusb, Hand1, Hexa, Hip1, Hmgn1,
Hnrnpk, Hnrnpm, Hprt1, Hspa5, Hspa8, Hspe1, Htra1, Ibsp, Id3, Igfbp5, Il2rg, Isyna1, Itm2c, Jak3, Jchain, Kank1, Kcnk6, Kdelr1, Kdelr2, Kmt5c, Lamp1, Lamtor1, Laptm5, Lat, Lcp1,
Ldha, Lepr, Lgals1, Lgals3bp, Lhfpl6, Lix1l, LOC100910973, LOC366772, LOC685020, Lrp1, Maf, Ebf3, Marcks, Mbd3, Metrnl, Mfap5, Mfge8, Mgat4b, Mgmt, Mgp, Mif, Mmp2, Mmp9, Mrfap1, Mrpl17,
Mrps9, Mt3, Mtarc2, Mxd4, Myh9, Ndufa5, Ndufb5, Nedd4, Nedd8, Nfe2l2, Ninj1, Nme2, Nnat, Nomo1, Npc2, Npm1, Npy, Nsun2, Pacc1, Park7, Pax8, Pcbp1, Pcolce, Pcyt1a, Pdlim1,
Penk, Pgam1, Phb2, Phlda3, Plbd1, Plbd2, Plcg1, Plod2, Plpp3, Pmp22, Pparg, Ppp1r18, Ppp2cb, Psma4, Psmb3, Psme1, Psme2, Ptpn11, Ptpn6, Pttg1ip, Rarres2, Rasa3, Rassf5, Rbis, Rcn3,
RGD1561181, Rhog, Rnasek, Rpl10, Rpl12, Rpl21, Rpl23, Rpl32, Rpl39, Rps10, Rps15, Rps19, Rps20, Rps3a, Rps6, Rps8, Rrp7a, RT1-Da, RT1-DMb, Rtl8a, S100a16, Sdf4, Selenop, Septin4, Septin9,
Serping1, Sf3b2, Sh3bgrl3, Shisa5, Skap2, Slc40a1, Slco2b1, Smap2, Smpd1, Snrpel1, Snw1, Snx5, Sparc, Spcs3, Spon1, Spp1, Ssr2, Stat3, Stk10, Stt3b, Sumo3, Tagln2, Tbc1d2b, Tcf7, Tcp1,
Tgoln2, Timp2, Tln1, Tmed10, Tmed9, Tmem147, Tmem176a, Tmem50a, Tnc, Tns1, Tpm2, Tpsab1, Tpsb2, Tpt1, Trex1, Tspan3, Ttyh3, Txn1, Txnip, Tyrobp, Uba2, Ubl3, Uhrf2, Uqcrh, Vcam1,
Vdac2, Vim, Wdr1, Wsb2, Zfhx4, Zfp36l1, Zfp36l2

Down-regulated or lower (293):
Hemgn, Orm1, Mpst, Stmn1, Cnot8, Mmp14, Pip4k2a, Carhsp1, Copb2, Arl4a, Psmd13, Prph, Adora3, Adra1d, Ncaph2, Ybx3, Nudt21, Wbp2, Capn15, Alox5ap, Pcsk7, Abtb1, Top1, Dlgap5, Cndp1,
Anp32e, Dut, Ccna2, Fn3k, Rrm1, Exoc3l4, Coxfa4l3, Babam2, Baat, Srsf5, Cd36, Pecr, Ubqln4, Abcb6, Abhd14b, Ewsr1, Usp7, Ca2, Dhrs1, Pld2, Hal, Rgr, Lsm8, Phospho1, Setd1a,
Urah, Tmem86a, Gss, Ppp4r3a, Tcp11l2, Thpol1, Lgals3, Ccne1, Hmga2, Eef1e1, Gata1, Asns, Ncoa3, Btg2, Lyl1, Trir, Dhrs11, Adam10, Rec114, LOC120102456, Mxd3, Lig4, Mov10, Furin, Smox,
Memo1, Dnajc9, Arf5, F5, Mrps5, Folr1, Isy1, Rmnd5a, Trak2, Mag, Otud3, Zfand6, Lrba, H1f0, Akt2, Bnip3l, Tmcc2, Inhbe, Padi3, Cpeb4, Fech, Selenbp1, Atp1a3, Als2cl, Rsad2,
Cish, Gtpbp2, Mpp1, Cmpk1, Hnrnpf, Tspan8, Tmpo, Kifc1, Canx, Rai14, Kcna2, Rapsn, Wdr45, Tmem256, Mkrn1, Haus4, Alox15, Atosb, Mki67, Tfdp1, Stmp1, Ciao2a, Vom2r40, Dusp2, Slk,
Idh3g, Rnf5, Lcn2, Srgn, Dapk1, Gpcpd1, Raly, Creg1, Atad2, Hmbs, Adra1b, Hipk1, Nmnat3, Scn4a, Jkamp, Cdk1, Tubb5, Lsp1, Ccni, Slc4a1, Gda, Nedd4l, Slc16a1, Dek, Fam117a,
Arpc1b, Cox14, Nfe2, C3, Msrb1, Lyz2, Cdr2, Serpina3m, Isca1, Chst10, Cdc45, Taldo1, Prpsap2, Hk1, Prf1, Pabir1, Minpp1, Dennd5a, Hbs1l, Tuba1b, Gldc, Cmpk2, Zranb3, Tfrc, Dohh,
Fam89b, Cnppd1, Tprg1l, Dazap1, Slc7a7, Nptxr, Rnf10, Ube2b, Adora1, Ltb4r, Slc3a2, Araf, Efnb3, Nudt4, Tubb4b, Gapvd1, Xpo7, Ifrd2, Nxt1, Bsdc1, Maf1, Mylk2, Spc24, Emb, Pcmtd2,
Bola3, Smad5, S100a4, Pom121, Pip5k1b, Slpi, Fcnb, Pgk1, Bcas2, Prdx2, Supt16h, Urod, Arl5c, Slc14a1, Nlgn2, Hrg, Ctbp1, Cdkn2c, Eif2ak1, Cdca8, Ypel3, Popdc2, Hmgb2, Prc1, Rhoc,
Ucp2, Mybl2, Gclm, Kcnn4, Smco4, Slc6a18, Cd37, Ezh1, Srsf3, Tnf, Dusp14, H2az2, Kat2b, Vps51, Kel, Hp, Khk, Atp1b3, Ifit1, Emc6, Bpgm, Mob2, Plac8, Cd320, Incenp,
Hopx, Dpf1, Pgap6, Cdc25b, Pklr, Bloc1s2, Ran, Bst1, Tacr1, Lig1, Capn9, Abcb10, Faap24, Tnfsf12, Ppp1cc, Bach1, Gch1, Ghdc, Iqgap3, Kif18b, Gypc, Mgat3, Plcl2, Pcna, Snx3,
RGD1564906, Alad, Ypel4, Hnrnpa1, Arhgap8, Cdkn3, Limd2, Ebf1, Tmem14c, Stx1b, Alas2, Lbr, Rb1, Deaf1, Glod5, Dstn, Gadd45a, Csrp1
